Organism: Homo sapiens
Source: Enrichr library LINCS L1000 Chem Pert Consensus Sigs
Set type: genes differentially expressed after treatment with a drug or compound
Resource: https://maayanlab.cloud/sigcom-lincs/#/Download

Up-regulated or higher (247):
A2M, ABCA1, ADAMDEC1, ADAMTS5, ADGRL4, ADH1B, AHNAK2, AKAP1, ALOX5, ALOX5AP, AMIGO2, ANP32A, ARPP19, ARRB2, ASPH, ASRGL1, BEX4, C3, C5AR1, CAMK2N1, CANT1, CAP2, CASD1, CCNE1, CD200,
CD302, CD53, CD8A, CEACAM8, CELF2, CFI, CHD7, CHFR, CKB, CLEC7A, CLIC5, CLTC, COG2, COL4A5, CPA3, CPB1, CPM, CPQ, CRK, CSF2RB, CSRP2, CST7, CTSC, CTSH, CUX1,
CXCL1, CXCL12, CYB5R2, CYTIP, DAB2, DDX3Y, DHTKD1, DLD, EIF1AY, EIF5A, ELK3, EMX2, ENPEP, ENPP2, EPB41L1, EPB41L3, EPHA3, F3, FABP5, FBXL7, FCN1, FECH, FGFR3, FHL1, FILIP1L,
FLT1, FMO1, FOXF1, FRMD4B, FYB1, G6PD, GALC, GALNT11, GALNT6, GATM, GNAS, GNG11, GPR65, GPRC5B, GREB1, GREM1, GRIA2, GUCY1A1, GULP1, GYG1, GZMB, HGF, HLA-DQA1, HLF, HOXB2,
IDH2, IDO1, IKZF1, IL33, IL4R, IL7R, INAVA, IRAK3, KCNJ2, KDM5D, LAMB1, LCN2, LGALS1, LGALS3BP, LITAF, LPAR6, LRRC17, LRRN3, LTF, LYPLA1, MAF, MAGEA12, MAGEA3, MAGEA6, MAN1C1,
MARCKSL1, MDK, MEIS2, MITF, MMD, MMP10, MMP8, MMP9, MPPED2, MS4A3, MSH6, MSMB, MUC16, MXRA5, MXRA7, NBEA, NEBL, NETO2, NID1, NINL, NME4, NR2F1, NRCAM, NRXN3, NUP85,
NXN, OLFM4, OLR1, P2RY13, PAX5, PBX1, PCP4, PDGFD, PDGFRA, PDZRN3, PEG10, PFKFB3, PFN2, PHACTR2, PHYH, PIGB, PKM, PLBD1, PLCL1, PLCL2, PLCXD1, PLTP, PNMA8A, PPIF, PPM1H,
PRAME, PRDX1, PRKCA, PTGER2, PTGIS, PTK2B, QKI, RANBP1, RBPMS, RGL1, RGS1, RHOBTB1, RHOBTB3, RIPOR2, RPN2, RPS4Y1, RYBP, S100P, SAMSN1, SCNN1A, SERPINA1, SERPINB2, SERPINF1, SIDT1, SLA,
SLC2A10, SLC2A4RG, SLC75A1, SMAD7, SMARCA1, SMPDL3A, SMURF2, SNRPB, SORBS1, SPON1, SRC, SRPX, SST, SSX2IP, STAU2, STC1, SUB1, TACC1, TACSTD2, TCIM, TCN1, TFPI2, TGFBR3, THSD7A, TLE4,
TMEM158, TNNT1, TP53, TPBG, TRHDE, TRPS1, TUBB, UCP2, UGT2B28, USP9Y, VCAN, VIM, WWTR1, YTHDF1, YWHAZ, ZBTB10, ZFPM2, ZNF217, ZNF264, ZNF512B, ZNF586, ZNF91

Down-regulated or lower (241):
COL2A1, MT2A, CYP1A1, TMEM259, CTNNAL1, COPZ2, LIMA1, ATP10B, SYT1, TMT1A, EXOC5, CSRP1, EGR2, IFI30, HIKESHI, PHLDA2, TSC22D1, GOLPH3L, STATH, TAP1, TBL2, HOXC10, SMYD3, REEP1, CPT1A,
COXFA4L2, LBP, E2F2, LGALS4, TUBB2B, SCGB2A2, IL13RA2, SRD5A1, MT1HL1, SAP30, MAOB, MRPL18, ABI2, MIA, CHEK1, EMP2, HK2, RBM34, RRP12, SH3BGRL, CALCB, EZR, FLNB, FTH1, NUDT2,
TM4SF4, SH3YL1, RPL36, PKP2, CEACAM5, DUSP5, KRT15, CYB5A, MT1H, MEF2C, ENPP1, NSG1, NEK7, CHI3L2, CYP1B1, PPL, RELB, LRP4, HSPH1, CD52, CALCA, PAWR, ACOT7, MGP, RPS17,
BIRC3, TPST2, SERPINB1, VAMP8, PIP, SMC1A, MALL, PSAT1, NRGN, TMC5, REEP5, GADD45B, ACAT2, PTPN13, SLC1A1, WASHC3, SPRR1B, F12, RWDD1, GPX4, ACAN, KRT17, GCH1, IFITM1, CLIC3,
KRT1, SRGN, CHST11, TMEM134, HMOX1, CASP2, MT1M, CNMD, RNF141, SH2B2, NDUFB7, MT1E, CD55, PPBP, TIPARP, CKS2, SPINK5, TMEM45A, ITPRID2, OSER1, SCG2, SPINT2, SPRR2B, ITGA5, VDR,
CRISPLD2, NFU1, IGFBP2, NKX2-2, GALNT10, KXD1, CBR3, DMBT1, DAPK1, KDM6A, LSM4, ARL4A, DNAJA3, ELN, BGN, ASAP3, PTPN14, MSMO1, MAMLD1, SFN, DLX5, ITPR3, PPP1R15A, SPRR1A, COL5A1,
SCLY, TXNDC9, FLRT2, RPA3, PF4, UBAP2, LTBP3, TSPAN8, ARC, ADGRG2, SELP, KRT14, HOXC6, TSKU, TMSB15A, SIRT3, GSTP1, BHLHE41, PKP1, S100A7, OLA1, DNAJB1, NVL, HLA-G, NCK1,
LAMB3, KRT16, SPRED2, CRYM, TPD52, GGCT, HMG20B, HPX, PSMD4, IGF2BP3, PIBF1, MT1F, PIEZO2, ACVR1B, COMP, DCTN4, MT1G, PRPF3, ZNF593, PSMB8, EMP3, MT1X, CSTA, LTBP1, VIPR1,
INTS13, ADO, GJB1, CRIP2, TIMM17B, GPX2, ETV5, NR0B1, RUFY1, NRN1, NTRK2, RHBDF1, CIAO3, PAK6, TUBA4A, STEAP3, PPP1R3C, MYB, DDIT4, NFATC3, ITGBL1, HOPX, NAV2, WDTC1, MCL1,
LSM5, ATP1A1, RETREG2, WEE1, EMP1, ICAM2, ACOX2, MYO1B, SPINK2, POLD4, CRIP1, PRR4, HSPA4L, NUPR1, SLC30A1, PENK

Gene list: SA-1922111
